Binimetinib_A-172
Homo sapiens, Harmonizome dataset Tahoe Therapeutics Tahoe 100M Perturbation Atlas

Binimetinib perturbation in A-172 cell line (Tahoe Therapeutics)

Set type: drug perturbation
Association: gene-drug perturbation associations by differential expression of gene following drug perturbation
Measurement: gene expression by RNA-seq

Increased expression (100):
- SPARC (secreted protein acidic and cysteine rich)
- ABCA1 (ATP binding cassette subfamily A member 1)
- SERPINE1 (serpin family E member 1)
- FLNB (filamin B)
- UAP1 (UDP-N-acetylglucosamine pyrophosphorylase 1)
- KCNMA1 (potassium calcium-activated channel subfamily M alpha 1)
- FBN1 (fibrillin 1)
- AKAP12 (A-kinase anchoring protein 12)
- COL5A1 (collagen type V alpha 1 chain)
- AHNAK (AHNAK nucleoprotein)
- HSP90AB1 (heat shock protein 90 alpha family class B member 1)
- CALR (calreticulin)
- DST (dystonin)
- MYH9 (myosin heavy chain 9)
- SPTBN1 (spectrin beta, non-erythrocytic 1)
- P4HB (prolyl 4-hydroxylase subunit beta)
- COL5A2 (collagen type V alpha 2 chain)
- NFE2L1 (NFE2 like bZIP transcription factor 1)
- APP (amyloid beta precursor protein)
- TPM3 (tropomyosin 3)
- C1D (C1D nuclear receptor corepressor)
- MBNL2 (muscleblind like splicing regulator 2)
- ENO1 (enolase 1)
- POTEF (POTE ankyrin domain family member F)
- HDAC9 (histone deacetylase 9)
- PLAT (plasminogen activator, tissue type)
- CRIM1 (cysteine rich transmembrane BMP regulator 1)
- MSN (moesin)
- L1CAM (L1 cell adhesion molecule)
- PCBP2 (poly(rC) binding protein 2)
- COL8A1 (collagen type VIII alpha 1 chain)
- MYOF (myoferlin)
- FNDC3B (fibronectin type III domain containing 3B)
- FLNA (filamin A)
- LDHA (lactate dehydrogenase A)
- PLOD2 (procollagen-lysine,2-oxoglutarate 5-dioxygenase 2)
- PKM (pyruvate kinase M1/2)
- PDIA6 (protein disulfide isomerase family A member 6)
- HSP90B1 (heat shock protein 90 beta family member 1)
- CACNA2D3 (calcium voltage-gated channel auxiliary subunit alpha2delta 3)
- EEF2 (eukaryotic translation elongation factor 2)
- MCL1 (MCL1 apoptosis regulator, BCL2 family member)
- DCLK2 (doublecortin like kinase 2)
- ADAR (adenosine deaminase RNA specific)
- GBE1 (1,4-alpha-glucan branching enzyme 1)
- CANX (calnexin)
- KCNQ5 (potassium voltage-gated channel subfamily Q member 5)
- VEGFA (vascular endothelial growth factor A)
- CDC42BPA (CDC42 binding protein kinase alpha)
- LOXL2 (lysyl oxidase like 2)
- PRELID2 (PRELI domain containing 2)
- MYADM (myeloid associated differentiation marker)
- TNIP1 (TNFAIP3 interacting protein 1)
- MYL6 (myosin light chain 6)
- PDIA3 (protein disulfide isomerase family A member 3)
- PLEC (plectin)
- HUWE1 (HECT, UBA and WWE domain containing E3 ubiquitin protein ligase 1)
- CDH2 (cadherin 2)
- B2M (beta-2-microglobulin)
- OPTN (optineurin)
- ABCC4 (ATP binding cassette subfamily C member 4 (PEL blood group))
- EGFR (epidermal growth factor receptor)
- ITPR3 (inositol 1,4,5-trisphosphate receptor type 3)
- SFTPA2 (surfactant protein A2)
- LIMCH1 (LIM and calponin homology domains 1)
- CD44 (CD44 molecule (IN blood group))
- NPM1 (nucleophosmin 1)
- DSPP (dentin sialophosphoprotein)
- ADAM9 (ADAM metallopeptidase domain 9)
- AXL (AXL receptor tyrosine kinase)
- YWHAG (tyrosine 3-monooxygenase/tryptophan 5-monooxygenase activation protein gamma)
- PTPN14 (protein tyrosine phosphatase non-receptor type 14)
- VMP1 (vacuole membrane protein 1)
- STAT1 (signal transducer and activator of transcription 1)
- ASPH (aspartate beta-hydroxylase)
- IQGAP1 (IQ motif containing GTPase activating protein 1)
- DNAJC5 (DnaJ heat shock protein family (Hsp40) member C5)
- PICALM (phosphatidylinositol binding clathrin assembly protein)
- SPTAN1 (spectrin alpha, non-erythrocytic 1)
- SET (SET nuclear proto-oncogene)
- UCHL1 (ubiquitin C-terminal hydrolase L1)
- KLF7 (KLF transcription factor 7)
- NOTCH2 (notch receptor 2)
- SMYD3 (SET and MYND domain containing 3)
- PPP1R15A (protein phosphatase 1 regulatory subunit 15A)
- TRIO (trio Rho guanine nucleotide exchange factor)
- SEPTIN9 (septin 9)
- RAI1 (retinoic acid induced 1)
- BCL2L1 (BCL2 like 1)
- TPM4 (tropomyosin 4)
- NEK7 (NIMA related kinase 7)
- APLP2 (amyloid beta precursor like protein 2)
- BNIP3 (BCL2 interacting protein 3)
- ANKRD12 (ankyrin repeat domain 12)
- MDM2 (MDM2 proto-oncogene)
- P4HA1 (prolyl 4-hydroxylase subunit alpha 1)
- PARP14 (poly(ADP-ribose) polymerase family member 14)
- ANK2 (ankyrin 2)
- SLC39A11 (solute carrier family 39 member 11)
- RPL3 (ribosomal protein L3)

Decreased expression (100):
- GAPDH (glyceraldehyde-3-phosphate dehydrogenase)
- IGFBP3 (insulin like growth factor binding protein 3)
- S100A10 (S100 calcium binding protein A10)
- DCBLD2 (discoidin, CUB and LCCL domain containing 2)
- HSPB1 (heat shock protein family B (small) member 1)
- LOX (lysyl oxidase)
- TMSB10 (thymosin beta 10)
- HLA-B (major histocompatibility complex, class I, B)
- TPT1 (tumor protein, translationally-controlled 1)
- LMNA (lamin A/C)
- MARCKS (myristoylated alanine rich protein kinase C substrate)
- SQSTM1 (sequestosome 1)
- SEMA5A (semaphorin 5A)
- CSTB (cystatin B)
- STC1 (stanniocalcin 1)
- HSPA5 (heat shock protein family A (Hsp70) member 5)
- CCND1 (cyclin D1)
- MEIS2 (Meis homeobox 2)
- IFITM3 (interferon induced transmembrane protein 3)
- GPC6 (glypican 6)
- TM4SF1 (transmembrane 4 L six family member 1)
- VDAC1 (voltage dependent anion channel 1)
- MAP1B (microtubule associated protein 1B)
- TFPI (tissue factor pathway inhibitor)
- FRMD4A (FERM domain containing 4A)
- BHLHE40 (basic helix-loop-helix family member e40)
- SLC38A1 (solute carrier family 38 member 1)
- NDRG1 (N-myc downstream regulated 1)
- ARPC2 (actin related protein 2/3 complex subunit 2)
- RPS24 (ribosomal protein S24)
- FTL (ferritin light chain)
- HLA-C (major histocompatibility complex, class I, C)
- WWTR1 (WW domain containing transcription regulator 1)
- RNF168 (ring finger protein 168)
- ZC3HAV1 (zinc finger CCCH-type containing, antiviral 1)
- ARF1 (ARF GTPase 1)
- DKK3 (dickkopf Wnt signaling pathway inhibitor 3)
- IRF2BP2 (interferon regulatory factor 2 binding protein 2)
- LOC112694756 (uncharaterized LOC112694756)
- SAMD9 (sterile alpha motif domain containing 9)
- RPL35A (ribosomal protein L35a)
- ANXA2 (annexin A2)
- RHOBTB3 (Rho related BTB domain containing 3)
- GLIS3 (GLIS family zinc finger 3)
- HLA-E (major histocompatibility complex, class I, E)
- RPL28 (ribosomal protein L28)
- H3-3B (H3.3 histone B)
- WSB1 (WD repeat and SOCS box containing 1)
- ANKRD10 (ankyrin repeat domain 10)
- TUBB (tubulin beta class I)
- S100A11 (S100 calcium binding protein A11)
- AP3B1 (adaptor related protein complex 3 subunit beta 1)
- THY1 (Thy-1 cell surface antigen)
- PXDN (peroxidasin)
- DIRAS3 (DIRAS family GTPase 3)
- ADAMTS6 (ADAM metallopeptidase with thrombospondin type 1 motif 6)
- ELL2 (elongation factor for RNA polymerase II 2)
- SLC25A37 (solute carrier family 25 member 37)
- CDK6 (cyclin dependent kinase 6)
- IFIT3 (interferon induced protein with tetratricopeptide repeats 3)
- CAVIN1 (caveolae associated protein 1)
- RPS15 (ribosomal protein S15)
- ZNF217 (zinc finger protein 217)
- IL7R (interleukin 7 receptor)
- NPR2 (natriuretic peptide receptor 2)
- FBXL7 (F-box and leucine rich repeat protein 7)
- RABGEF1 (RAB guanine nucleotide exchange factor 1)
- RPL19 (ribosomal protein L19)
- HS3ST3A1 (heparan sulfate-glucosamine 3-sulfotransferase 3A1)
- PCNP (PEST proteolytic signal containing nuclear protein)
- AGPAT3 (1-acylglycerol-3-phosphate O-acyltransferase 3)
- THBS2 (thrombospondin 2)
- NHS (NHS actin remodeling regulator)
- UBE2I (ubiquitin conjugating enzyme E2 I)
- RPL34 (ribosomal protein L34)
- RPS6KC1 (ribosomal protein S6 kinase C1)
- NUFIP2 (nuclear FMR1 interacting protein 2)
- FNDC3A (fibronectin type III domain containing 3A)
- BRIP1 (BRCA1 interacting DNA helicase 1)
- CD99 (CD99 molecule (Xg blood group))
- TPST1 (tyrosylprotein sulfotransferase 1)
- RAI14 (retinoic acid induced 14)
- RAB1A (RAB1A, member RAS oncogene family)
- RAB7A (RAB7A, member RAS oncogene family)
- ITGA2 (integrin subunit alpha 2)
- ERRFI1 (ERBB receptor feedback inhibitor 1)
- RAD21 (RAD21 cohesin complex component)
- RIGI (RNA sensor RIG-I)
- CALM1 (calmodulin 1)
- SLC5A3 (solute carrier family 5 member 3)
- PSMB7 (proteasome 20S subunit beta 7)
- MPZL1 (myelin protein zero like 1)
- RSAD2 (radical S-adenosyl methionine domain containing 2)
- FLT1 (fms related receptor tyrosine kinase 1)
- P4HA2 (prolyl 4-hydroxylase subunit alpha 2)
- SH3KBP1 (SH3 domain containing kinase binding protein 1)
- TMEM263 (transmembrane protein 263)
- RRBP1 (ribosome binding protein 1)
- CALM2 (calmodulin 2)
- RPS5 (ribosomal protein S5)
